Organism: Homo sapiens
Source: Enrichr library LINCS L1000 Chem Pert
Set type: genes differentially expressed after treatment with a drug or compound
Resource: https://clue.io/

Up-regulated or higher (69):
HAVCR1 CACNG4 COA1 IVNS1ABP ATP2B2 SMC1A HSF1 C6orf62 ADAM11 SRPK3 FERMT2 CLCA2 BNC2 SLC38A6 CALU CCDC81 ADGRL4 CAT KIF14 RNASEH2A LPCAT4 BTBD3 FAM131B CCND2 SLC29A1
MRPS2 PCMT1 ZNF862 EDEM3 AMPD1 OR1D2 ELAC2 AASS DKK3 SESN1 ZNF821 SLC38A7 VPS26C C1QA DTNA KERA INPP5D NR1H2 CALM1 ADORA1 C11orf71 CA14 ZNF83 PON1 IL9R
LOXL1 DDX28 CCDC59 FPGS GNAS BIN1 HS3ST1 LAGE3 PPP2R5A PLSCR2 PMM2 LINC00472 OR2W1 RNF167 PTPRF PRCP EI24 LAMA3 ITGB1

Down-regulated or lower (113):
- ABHD2 (abhydrolase domain containing 2, acylglycerol lipase)
- ACAA1 (acetyl-CoA acyltransferase 1)
- ADAMTS2 (ADAM metallopeptidase with thrombospondin type 1 motif 2)
- AFF1 (ALF transcription elongation factor 1)
- AGK (acylglycerol kinase)
- AHNAK (AHNAK nucleoprotein)
- ANXA7 (annexin A7)
- AOX1 (aldehyde oxidase 1)
- AP2S1 (adaptor related protein complex 2 subunit sigma 1)
- APOC4 (apolipoprotein C4)
- AQP1 (aquaporin 1 (Colton blood group))
- ARHGAP19 (Rho GTPase activating protein 19)
- ASAP3 (ArfGAP with SH3 domain, ankyrin repeat and PH domain 3)
- ASB4 (ankyrin repeat and SOCS box containing 4)
- ASGR2 (asialoglycoprotein receptor 2)
- ASH1L (ASH1 like histone lysine methyltransferase)
- ASMT (acetylserotonin O-methyltransferase)
- ASPN (asporin)
- ATP11B (ATPase phospholipid transporting 11B (putative))
- ATP2A3 (ATPase sarcoplasmic/endoplasmic reticulum Ca2+ transporting 3)
- BATF (basic leucine zipper ATF-like transcription factor)
- BBS4 (Bardet-Biedl syndrome 4)
- BCL6 (BCL6 transcription repressor)
- BCR (BCR activator of RhoGEF and GTPase)
- BDH1 (3-hydroxybutyrate dehydrogenase 1)
- BGN (biglycan)
- BRCA2 (BRCA2 DNA repair associated)
- BSPRY (B-box and SPRY domain containing)
- C5 (complement C5)
- CACFD1 (calcium channel flower domain containing 1)
- CAP2 (cyclase associated actin cytoskeleton regulatory protein 2)
- CAPN10 (calpain 10)
- CASP1 (caspase 1)
- CCHCR1 (coiled-coil alpha-helical rod protein 1)
- CCL22 (C-C motif chemokine ligand 22)
- CCND1 (cyclin D1)
- CCS (copper chaperone for superoxide dismutase)
- CD164 (CD164 molecule)
- CDHR1 (cadherin related family member 1)
- CDK10 (cyclin dependent kinase 10)
- CENPC (centromere protein C)
- CHEK2 (checkpoint kinase 2)
- CHST5 (carbohydrate sulfotransferase 5)
- CNOT3 (CCR4-NOT transcription complex subunit 3)
- CNOT8 (CCR4-NOT transcription complex subunit 8)
- COL1A1 (collagen type I alpha 1 chain)
- COPS8 (COP9 signalosome subunit 8)
- CR2 (complement C3d receptor 2)
- CREB1 (cAMP responsive element binding protein 1)
- CREB3L1 (cAMP responsive element binding protein 3 like 1)
- CROCC (ciliary rootlet coiled-coil, rootletin)
- DAPK1 (death associated protein kinase 1)
- DBP (D-box binding PAR bZIP transcription factor)
- DBR1 (debranching RNA lariats 1)
- DENND3 (DENN domain containing 3)
- DICER1 (dicer 1, ribonuclease III)
- DKC1 (dyskerin pseudouridine synthase 1)
- DNAI2 (dynein axonemal intermediate chain 2)
- DNAJB1 (DnaJ heat shock protein family (Hsp40) member B1)
- DOT1L (DOT1 like histone lysine methyltransferase)
- EML3 (EMAP like 3)
- EPOR (erythropoietin receptor)
- EXT1 (exostosin glycosyltransferase 1)
- FAM135A (family with sequence similarity 135 member A)
- FAM53B (family with sequence similarity 53 member B)
- FRMPD4 (FERM and PDZ domain containing 4)
- FRZB (frizzled related protein)
- GATA3 (GATA binding protein 3)
- GBE1 (1,4-alpha-glucan branching enzyme 1)
- GNPAT (glyceronephosphate O-acyltransferase)
- GPRASP3 (G protein-coupled receptor associated sorting protein family member 3)
- HFE (homeostatic iron regulator)
- HMG20B (high mobility group 20B)
- HSPA1A (heat shock protein family A (Hsp70) member 1A)
- HSPH1 (heat shock protein family H (Hsp110) member 1)
- IDH2 (isocitrate dehydrogenase (NADP(+)) 2)
- IFI44L (interferon induced protein 44 like)
- IGFBP1 (insulin like growth factor binding protein 1)
- IGHM (immunoglobulin heavy constant mu)
- IL1R1 (interleukin 1 receptor type 1)
- INF2 (inverted formin 2)
- ING1 (inhibitor of growth family member 1)
- KCNK15 (potassium two pore domain channel subfamily K member 15)
- KCNK5 (potassium two pore domain channel subfamily K member 5)
- MAP2K2 (mitogen-activated protein kinase kinase 2)
- MEIS3P1 (Meis homeobox 3 pseudogene 1)
- MELK (maternal embryonic leucine zipper kinase)
- MTHFD2 (methylenetetrahydrofolate dehydrogenase (NADP+ dependent) 2, methenyltetrahydrofolate cyclohydrolase)
- MTMR7 (myotubularin related protein 7)
- NBR1 (NBR1 autophagy cargo receptor)
- NCR3 (natural cytotoxicity triggering receptor 3)
- NOTCH1 (notch receptor 1)
- NPFFR1 (neuropeptide FF receptor 1)
- NR2F6 (nuclear receptor subfamily 2 group F member 6)
- OLFML2B (olfactomedin like 2B)
- PARD3 (par-3 family cell polarity regulator)
- PLPP1 (phospholipid phosphatase 1)
- PMPCA (peptidase, mitochondrial processing subunit alpha)
- PRPF18 (pre-mRNA processing factor 18)
- REEP4 (receptor accessory protein 4)
- SQLE (squalene epoxidase)
- TAFAZZIN (tafazzin, phospholipid-lysophospholipid transacylase)
- TAPBPL (TAP binding protein like)
- TENT4A (terminal nucleotidyltransferase 4A)
- TGFBR2 (transforming growth factor beta receptor 2)
- TJP1 (tight junction protein 1)
- TRAP1 (TNF receptor associated protein 1)
- UBR7 (ubiquitin protein ligase E3 component n-recognin 7)
- VCAN (versican)
- WASHC4 (WASH complex subunit 4)
- WNT7A (Wnt family member 7A)
- WSB2 (WD repeat and SOCS box containing 2)
- XK (X-linked Kx blood group antigen, Kell and VPS13A binding protein)

Gene list: CPC006 U937 6H-emetine dihydrochloride hydrate (74)-0.63
